Organism: Homo sapiens
Source: Enrichr library LINCS L1000 Chem Pert
Set type: genes differentially expressed after treatment with a drug or compound
Resource: https://clue.io/

Up-regulated or higher (21):
- ADCY9 (adenylate cyclase 9)
- AKIRIN2-AS1
- ATP6V0A1 (ATPase H+ transporting V0 subunit a1)
- AZI2 (5-azacytidine induced 2)
- BCKDHB (branched chain keto acid dehydrogenase E1 subunit beta)
- BLOC1S1 (biogenesis of lysosomal organelles complex 1 subunit 1)
- C6orf120 (chromosome 6 open reading frame 120)
- CAPN1 (calpain 1)
- DHRS12 (dehydrogenase/reductase 12)
- DNAH3 (dynein axonemal heavy chain 3)
- DPT (dermatopontin)
- EIF2B3 (eukaryotic translation initiation factor 2B subunit gamma)
- FAM50A (family with sequence similarity 50 member A)
- H2BC21 (H2B clustered histone 21)
- HESX1 (HESX homeobox 1)
- ITGA4 (integrin subunit alpha 4)
- KCNA2 (potassium voltage-gated channel subfamily A member 2)
- MIF (macrophage migration inhibitory factor)
- NEU2 (neuraminidase 2)
- ULK2 (unc-51 like autophagy activating kinase 2)
- ZNF132 (zinc finger protein 132)

Down-regulated or lower (7):
ARHGAP25, CTNND1, HUS1, IGFBP3, ITFG2, LPGAT1, PTMA

Gene list: CPC012 MCF7 6H-BRD-K86269644-10.0
